Organism: Homo sapiens
Source: Harmonizome dataset Carcinogenome Chemical Perturbation Carcinogenicity Signatures
Set type: small molecule perturbation
Association: gene-small molecule perturbation associations by differential expression of gene following small molecule perturbation
Measurement: gene expression by L1000 assay

Increased expression (36):
ABCC5 P4HTM BZW2 EAPP SSBP2 GSTZ1 SLC27A3 MAP7 LCN2 EPHA3 PLS1 RPP38 CHMP6 DYNLT3 MYLK PPARG CBR1 SUV39H1 AMDHD2 MELK ADGRE5 GATA2 ADAT1 NOSIP CHN1
ADAM10 SLC25A14 TGFBR2 JADE2 TBC1D31 LPAR2 STIMATE CIAO3 DYRK3 ADH5 SOCS2

Decreased expression (26):
IARS2 UGDH SLC7A5 ZNF586 DNTTIP2 TRIB3 CNDP2 LDHD PKIG CCNB2 GNAS VAT1 HERPUD1 OXA1L TSPAN4 ELAC2 TARBP1 B4GAT1 LRRC41 PPP2R3C TXNRD1 KDM3A ST6GALNAC2 ALDH7A1 FIS1
NAT10

Gene set: CRCGN013_HEPG2_24H:L18
emodin 0.62 um perturbation at 24 h in HEPG2 (Carcinogenome)
